Organism: Homo sapiens
Source: DSigDB
Evidence: expression signature from Connectivity Map microarrays

Up in MCF7 cells (2):
CYP1B1, CYP1A1

Compound: 3-acetamidocoumarin
